BRD-K83289131_CAY10618_AGS_6.0_h_10.0_um
Homo sapiens, Harmonizome dataset LINCS L1000 CMAP Signatures of Differentially Expressed Genes for Small Molecules

Set type: small molecule perturbation
Association: gene-small molecule associations by differential expression of gene following small molecule perturbation
Measurement: gene expression by L1000 assay

Increased expression (81):
- CNN3 (calponin 3)
- TPD52 (tumor protein D52)
- GREM1 (gremlin 1, DAN family BMP antagonist)
- ISYNA1 (inositol-3-phosphate synthase 1)
- IGL (immunoglobulin lambda locus)
- NPTX2 (neuronal pentraxin 2)
- BLNK (B cell linker)
- AMIGO2 (adhesion molecule with Ig like domain 2)
- MBNL2 (muscleblind like splicing regulator 2)
- NTRK2 (neurotrophic receptor tyrosine kinase 2)
- CHAC1 (ChaC glutathione specific gamma-glutamylcyclotransferase 1)
- MTSS1 (MTSS I-BAR domain containing 1)
- IFI6 (interferon alpha inducible protein 6)
- MMP10 (matrix metallopeptidase 10)
- IFIT1 (interferon induced protein with tetratricopeptide repeats 1)
- H2BC8 (H2B clustered histone 8)
- VEGFA (vascular endothelial growth factor A)
- TRIM2 (tripartite motif containing 2)
- GNAS (GNAS complex locus)
- SLC24A3 (solute carrier family 24 member 3)
- NUPR1 (nuclear protein 1, transcriptional regulator)
- STON1 (stonin 1)
- RGCC (regulator of cell cycle)
- MDK (midkine)
- TOX3 (TOX high mobility group box family member 3)
- FAM13A (family with sequence similarity 13 member A)
- ZNF91 (zinc finger protein 91)
- HEY1 (hes related family bHLH transcription factor with YRPW motif 1)
- DDIT3 (DNA damage inducible transcript 3)
- SULF1 (sulfatase 1)
- DKK3 (dickkopf Wnt signaling pathway inhibitor 3)
- IFI27 (interferon alpha inducible protein 27)
- DEPP1 (DEPP autophagy regulator 1)
- CYTIP (cytohesin 1 interacting protein)
- CX3CL1 (C-X3-C motif chemokine ligand 1)
- ZNF586 (zinc finger protein 586)
- CD24 (CD24 molecule)
- HOXB2 (homeobox B2)
- MMP12 (matrix metallopeptidase 12)
- CD44 (CD44 molecule (IN blood group))
- PRAME (PRAME nuclear receptor transcriptional regulator)
- PTPRF (protein tyrosine phosphatase receptor type F)
- 1060P11.3
- ASAP2 (ArfGAP with SH3 domain, ankyrin repeat and PH domain 2)
- EFNA1 (ephrin A1)
- MINDY1 (MINDY lysine 48 deubiquitinase 1)
- LGALS1 (galectin 1)
- SLC38A1 (solute carrier family 38 member 1)
- RAPGEF5 (Rap guanine nucleotide exchange factor 5)
- VAV3 (vav guanine nucleotide exchange factor 3)
- LYZ (lysozyme)
- NETO2 (neuropilin and tolloid like 2)
- SNX13 (sorting nexin 13)
- MAFF (MAF bZIP transcription factor F)
- FBN2 (fibrillin 2)
- CD9 (CD9 molecule)
- CPA3 (carboxypeptidase A3)
- ITPR2 (inositol 1,4,5-trisphosphate receptor type 2)
- BCR (BCR activator of RhoGEF and GTPase)
- IRF9 (interferon regulatory factor 9)
- CHN1 (chimerin 1)
- GABRE (gamma-aminobutyric acid type A receptor subunit epsilon)
- TFAP2A (transcription factor AP-2 alpha)
- PCK2 (phosphoenolpyruvate carboxykinase 2, mitochondrial)
- TBX3 (T-box transcription factor 3)
- ZBTB10 (zinc finger and BTB domain containing 10)
- DDIT4 (DNA damage inducible transcript 4)
- SHC1 (SHC adaptor protein 1)
- SRC (SRC proto-oncogene, non-receptor tyrosine kinase)
- PIK3IP1 (phosphoinositide-3-kinase interacting protein 1)
- ADM (adrenomedullin)
- TIMP3 (TIMP metallopeptidase inhibitor 3)
- ROBO1 (roundabout guidance receptor 1)
- MAP3K5 (mitogen-activated protein kinase kinase kinase 5)
- CDH13 (cadherin 13)
- ASNS (asparagine synthetase (glutamine-hydrolyzing))
- APOLD1 (apolipoprotein L domain containing 1)
- MTFR1 (mitochondrial fission regulator 1)
- CXCL5 (C-X-C motif chemokine ligand 5)
- MAP7 (microtubule associated protein 7)
- LOXL2 (lysyl oxidase like 2)

Decreased expression (50):
- ABCF3 (ATP binding cassette subfamily F member 3)
- ADAMTS1 (ADAM metallopeptidase with thrombospondin type 1 motif 1)
- AIM2 (absent in melanoma 2)
- ASRGL1 (asparaginase and isoaspartyl peptidase 1)
- ATP2B4 (ATPase plasma membrane Ca2+ transporting 4)
- AURKA (aurora kinase A)
- BTN3A2 (butyrophilin subfamily 3 member A2)
- CD47 (CD47 molecule)
- CHCHD7 (coiled-coil-helix-coiled-coil-helix domain containing 7)
- CP (ceruloplasmin)
- CST7 (cystatin F)
- CTR9 (CTR9 component of Paf1/RNA polymerase II complex)
- ECI2 (enoyl-CoA delta isomerase 2)
- EIF4B (eukaryotic translation initiation factor 4B)
- EPM2AIP1 (EPM2A interacting protein 1)
- FABP5 (fatty acid binding protein 5)
- FOS (Fos proto-oncogene, AP-1 transcription factor subunit)
- GRWD1 (glutamate rich WD repeat containing 1)
- GYG1 (glycogenin 1)
- HLTF (helicase like transcription factor)
- HOMER1 (homer scaffold protein 1)
- HPGD (15-hydroxyprostaglandin dehydrogenase)
- KRT10 (keratin 10)
- MRPS30 (mitochondrial ribosomal protein S30)
- NGRN (neugrin, neurite outgrowth associated)
- NKG7 (natural killer cell granule protein 7)
- NOTCH2 (notch receptor 2)
- ODC1 (ornithine decarboxylase 1)
- PSMD2 (proteasome 26S subunit ubiquitin receptor, non-ATPase 2)
- PTP4A2 (protein tyrosine phosphatase 4A2)
- REEP5 (receptor accessory protein 5)
- RPL27A (ribosomal protein L27a)
- RPL38 (ribosomal protein L38)
- RPS11 (ribosomal protein S11)
- RRP1B (ribosomal RNA processing 1B)
- RRS1 (regulator of ribosome synthesis 1)
- SACS (sacsin molecular chaperone)
- SFN (stratifin)
- SHQ1 (SHQ1, H/ACA ribonucleoprotein assembly factor)
- SLC26A2 (solute carrier family 26 member 2)
- SLC39A6 (solute carrier family 39 member 6)
- SLPI (secretory leukocyte peptidase inhibitor)
- SOX4 (SRY-box transcription factor 4)
- TENT5A (terminal nucleotidyltransferase 5A)
- TUBB4B (tubulin beta 4B class IVb)
- UBE2S (ubiquitin conjugating enzyme E2 S)
- USP13 (ubiquitin specific peptidase 13)
- WDTC1 (WD and tetratricopeptide repeats 1)
- YTHDF2 (YTH N6-methyladenosine RNA binding protein F2)
- ZBTB35 (zinc finger and BTB domain containing 35)
